CPC016 NPC 24H-olomoucine-10.0
Homo sapiens, Enrichr library LINCS L1000 Chem Pert

Set type: genes differentially expressed after treatment with a drug or compound
Resource: https://clue.io/

Up-regulated or higher (54):
AKR1C3, AOX1, APEH, ASMTL, ASPN, BAIAP2, BAP1, CBLL1, CCDC25, CPOX, CREBL2, CSK, CTNNAL1, CTTN, DICER1, DNM1L, GABBR2, GAPDH, GINS3, GPATCH8, HTR5A, IDUA, IFNA10, IGHMBP2, KDM4B,
KLHL9, KRIT1, NFKBIB, NOX4, NPEPL1, NPRL3, NR0B1, NR0B2, NUDT21, PDE4DIP, PHKA1, PRPF4, PTMA, RBKS, REEP4, REEP5, RETSAT, SCYL3, SNRPD3, SOS2, TAF4, TBC1D1, THAP9, TM4SF1, UBR7,
WNT7A, WSB2, XK, ZNF646

Down-regulated or lower (27):
ABCD3, ALPL, AP1S1, ATP6V0A2, BAX, BCR, CAND1, CAND2, CDH4, CHKA, COL8A1, CSGALNACT2, CYP17A1, DENR, DHRS2, DNAJC4, FAS, FGA, GOLPH3L, HFE, IFRD1, ZNF783, ZNF79, ZNHIT2, ZNHIT3,
ZNHIT6, ZSCAN12
